Organism: Homo sapiens
Source: Enrichr library LINCS L1000 Chem Pert
Set type: genes differentially expressed after treatment with a drug or compound
Resource: https://clue.io/

Up-regulated or higher (56):
- CEP70 (centrosomal protein 70)
- BNIP3 (BCL2 interacting protein 3)
- RBCK1 (RANBP2-type and C3HC4-type zinc finger containing 1)
- GPC1 (glypican 1)
- ZXDC (ZXD family zinc finger C)
- ITGA4 (integrin subunit alpha 4)
- P2RY14 (purinergic receptor P2Y14)
- NCKAP1 (NCK associated protein 1)
- P2RY2 (purinergic receptor P2Y2)
- IGFALS (insulin like growth factor binding protein acid labile subunit)
- ZFAND5 (zinc finger AN1-type containing 5)
- TBC1D1 (TBC1 domain family member 1)
- APMAP (adipocyte plasma membrane associated protein)
- ZSCAN18 (zinc finger and SCAN domain containing 18)
- COCH (cochlin)
- CETN3 (centrin 3)
- ATP8B2 (ATPase phospholipid transporting 8B2)
- ARHGAP19 (Rho GTPase activating protein 19)
- ARF6 (ARF GTPase 6)
- IDH3A (isocitrate dehydrogenase (NAD(+)) 3 catalytic subunit alpha)
- IQCH (IQ motif containing H)
- ITM2B (integral membrane protein 2B)
- EHBP1 (EH domain binding protein 1)
- CROCCP3 (CROCC pseudogene 3)
- RPAIN (RPA interacting protein)
- ZWILCH (zwilch kinetochore protein)
- PTMA (prothymosin alpha)
- CLU (clusterin)
- HTR3A (5-hydroxytryptamine receptor 3A)
- PLXNB2 (plexin B2)
- HLA-DRA (major histocompatibility complex, class II, DR alpha)
- SMYD3 (SET and MYND domain containing 3)
- ACSF2 (acyl-CoA synthetase family member 2)
- PTPN13 (protein tyrosine phosphatase non-receptor type 13)
- SYTL2 (synaptotagmin like 2)
- ZWINT (ZW10 interacting kinetochore protein)
- ENPP1 (ectonucleotide pyrophosphatase/phosphodiesterase 1)
- COLEC12 (collectin subfamily member 12)
- HINT1 (histidine triad nucleotide binding protein 1)
- NOX4 (NADPH oxidase 4)
- RASA1 (RAS p21 protein activator 1)
- ACTL7A (actin like 7A)
- IGF2R (insulin like growth factor 2 receptor)
- RENBP (renin binding protein)
- WSB1 (WD repeat and SOCS box containing 1)
- ITSN1 (intersectin 1)
- IL16 (interleukin 16)
- VIPAS39 (VPS33B interacting protein, apical-basolateral polarity regulator, spe-39 homolog)
- NIPSNAP1 (nipsnap homolog 1)
- HMOX1 (heme oxygenase 1)
- ARHGDIA (Rho GDP dissociation inhibitor alpha)
- CUL9 (cullin 9)
- ZXDB (zinc finger X-linked duplicated B)
- CLCNKB (chloride voltage-gated channel Kb)
- CDC14B (cell division cycle 14B)
- NRP1 (neuropilin 1)

Down-regulated or lower (106):
- AAK1 (AP2 associated kinase 1)
- ABCC6 (ATP binding cassette subfamily C member 6)
- ABCG1 (ATP binding cassette subfamily G member 1)
- ACACB (acetyl-CoA carboxylase beta)
- ACOX1 (acyl-CoA oxidase 1)
- ACSL5 (acyl-CoA synthetase long chain family member 5)
- ADI1 (acireductone dioxygenase 1)
- ADSL (adenylosuccinate lyase)
- ALOXE3 (arachidonate epidermal lipoxygenase 3)
- AOAH (acyloxyacyl hydrolase)
- APOE (apolipoprotein E)
- APRT (adenine phosphoribosyltransferase)
- ARHGAP15 (Rho GTPase activating protein 15)
- ARRB2 (arrestin beta 2)
- ARTN (artemin)
- BABAM2 (BRISC and BRCA1 A complex member 2)
- BAHD1 (bromo adjacent homology domain containing 1)
- BCAP29 (B cell receptor associated protein 29)
- BCKDK (branched chain keto acid dehydrogenase kinase)
- BCL10 (BCL10 immune signaling adaptor)
- BLCAP (BLCAP apoptosis inducing factor)
- BOP1 (BOP1 ribosomal biogenesis factor)
- BZW1 (basic leucine zipper and W2 domains 1)
- C2 (complement C2)
- CAPNS1 (calpain small subunit 1)
- CAPRIN1 (cell cycle associated protein 1)
- CAPZB (capping actin protein of muscle Z-line subunit beta)
- CCHCR1 (coiled-coil alpha-helical rod protein 1)
- CCL5 (C-C motif chemokine ligand 5)
- CCND3 (cyclin D3)
- CDC42EP1 (CDC42 effector protein 1)
- CENPC (centromere protein C)
- CENPM (centromere protein M)
- CGREF1 (cell growth regulator with EF-hand domain 1)
- CMPK1 (cytidine/uridine monophosphate kinase 1)
- COPZ2 (coat protein complex I subunit zeta 2)
- CORO1A (coronin 1A)
- CPNE3 (copine 3)
- CPNE6 (copine 6)
- CPS1 (carbamoyl-phosphate synthase 1)
- CRCT1 (cysteine rich C-terminal 1)
- CSNK1G1 (casein kinase 1 gamma 1)
- CXCR4 (C-X-C motif chemokine receptor 4)
- CYB561 (cytochrome b561)
- CYB5B (cytochrome b5 type B)
- CYP2C9 (cytochrome P450 family 2 subfamily C member 9)
- CYP4A11 (cytochrome P450 family 4 subfamily A member 11)
- DBR1 (debranching RNA lariats 1)
- DENR (density regulated re-initiation and release factor)
- DNAJC12 (DnaJ heat shock protein family (Hsp40) member C12)
- DTX3 (deltex E3 ubiquitin ligase 3)
- DYNLL1 (dynein light chain LC8-type 1)
- EHMT1 (euchromatic histone lysine methyltransferase 1)
- EIF5A2 (eukaryotic translation initiation factor 5A2)
- EML3 (EMAP like 3)
- EPM2A (EPM2A glucan phosphatase, laforin)
- ETS2 (ETS proto-oncogene 2, transcription factor)
- FGFR2 (fibroblast growth factor receptor 2)
- FLT1 (fms related receptor tyrosine kinase 1)
- FOXI1 (forkhead box I1)
- FRZB (frizzled related protein)
- FSHB (follicle stimulating hormone subunit beta)
- GAS1 (growth arrest specific 1)
- GATA3 (GATA binding protein 3)
- GATA4 (GATA binding protein 4)
- GFI1B (growth factor independent 1B transcriptional repressor)
- GRN (granulin precursor)
- HADHB (hydroxyacyl-CoA dehydrogenase trifunctional multienzyme complex subunit beta)
- HCG4B (HLA complex group 4B)
- HK1 (hexokinase 1)
- HLF (HLF transcription factor, PAR bZIP family member)
- HLTF (helicase like transcription factor)
- HMBS (hydroxymethylbilane synthase)
- HNRNPH2 (heterogeneous nuclear ribonucleoprotein H2)
- HSD17B12 (hydroxysteroid 17-beta dehydrogenase 12)
- INPP1 (inositol polyphosphate-1-phosphatase)
- LAMA3 (laminin subunit alpha 3)
- LIN7A (lin-7 cell polarity scaffold A)
- MAMLD1 (mastermind like domain containing 1)
- MAPKAPK5 (MAPK activated protein kinase 5)
- NPRL2 (NPR2 like, GATOR1 complex subunit)
- PGAP4 (post-GPI attachment to proteins GalNAc transferase 4)
- PGRMC1 (progesterone receptor membrane component 1)
- PLA2G4A (phospholipase A2 group IVA)
- POLR1HASP (POLR1H antisense, pseudogene)
- PPIG (peptidylprolyl isomerase G)
- PPWD1 (peptidylprolyl isomerase domain and WD repeat containing 1)
- PRB1 (proline rich protein BstNI subfamily 1)
- PSME2 (proteasome activator subunit 2)
- PTPRF (protein tyrosine phosphatase receptor type F)
- RAB3GAP1 (RAB3 GTPase activating protein catalytic subunit 1)
- RAC2 (Rac family small GTPase 2)
- REX1BD (required for excision 1-B domain containing)
- RSRP1 (arginine and serine rich protein 1)
- SATB1 (SATB homeobox 1)
- SGF29 (SAGA complex associated factor 29)
- SLC37A4 (solute carrier family 37 member 4)
- SUGCT (succinyl-CoA:glutarate-CoA transferase)
- TMEM109 (transmembrane protein 109)
- TMEM97 (transmembrane protein 97)
- TPD52L2 (TPD52 like 2)
- UBE3C (ubiquitin protein ligase E3C)
- ZNF586 (zinc finger protein 586)
- ZNF839 (zinc finger protein 839)
- ZPBP (zona pellucida binding protein)
- ZSCAN12 (zinc finger and SCAN domain containing 12)

Gene set: CPC009 A549 24H-BRD-K70251741-10.0
